# Harboring Sgrnas Jumonji Domains GSE129660 2

Organism: Mus musculus
Source: Enrichr library RNAseq Automatic GEO Signatures Mouse
Set type: genes differentially expressed between conditions of a GEO RNA-seq study

Up-regulated or higher (250):
6430548M08Rik, 6430571L13Rik, Abcc3, Abcd2, Ablim1, Acox3, Adgre5, Adora2b, Adrb2, Ampd3, Ano8, Anxa2, Anxa5, Ap5s1, Apba1, Arhgap24, Arhgap25, Arhgap31, Arhgef3, Arl4c, Asph, Atf3, Atp10a, Bin2, Bin3,
Bmf, Bst1, Btg1, Btg2, C9orf72, Camkk1, Ccdc80, Ccl3, Ccl6, Ccnd3, Cd200r1, Cd24a, Cd274, Cd28, Cd300lb, Cd300lf, Cd52, Cd84, Cd9, Cdkn1a, Chn2, Cish, Cited2, Ckap4, Ckb,
Clec4e, Clec7a, Cmtm6, Cpt1a, Creg1, Csf1r, Csf2rb, Csf2rb2, Ctsc, Ctsd, Ctss, Cytip, Dhrs3, Dusp5, Dusp7, Ebi3, Egr1, Elovl7, Emb, Evi2a, Fblim1, Fmnl1, Fos, Fosl2, Fxyd5,
Gadd45g, Gapt, Gas7, Gcnt2, Gde1, Gm10693, GM14548, Gm9949, Gng2, Gpnmb, Grn, Gsap, Gsn, Gvin2, Hacd4, Hcar2, Hexb, Hlx, Hmox1, Hpgd, Htra3, Id2, Ier5, Ifi203, Ifi209,
Ifi27, Ifitm6, Ighm, Il10ra, Il13ra1, Il1r2, Il21r, Il4ra, Irf5, Irf7, Irf8, Itga1, Itgb3, Itgb5, Itgb7, Kcng2, Kcnj2, Klf6, Klf7, Klrb1f, Lair1, Lgals3, Lgals3bp, Lif, Lifr, Lilra6,
Lilrb4a, Lilrb4b, Lpl, Lrp1, Lsp1, Ly6e, Lyz2, Mcl1, Med12l, Mgll, Mgst1, Milr1, Mmp8, Mtss1, Mxd1, Myadm, Myo1e, Napsa, Ndrg1, Ndst1, Nek6, Neurl3, Niban2, Nlrp3, Nod1,
Nod2, Notch1, Nr4a1, Nt5e, Oas3, Olfml2b, Osm, Parp3, Pde4b, Phf11b, Pira2, Pirb, Plcl2, Pld4, Plek, Ccn3, Ppp1r3d, Prkch, Prkd3, Prr5, Ptafr, Ptgs1, Ptk2b, Ptp4a3, Ptprj,
Pygl, Rap1gap2, Rap2a, Rara, Rasgrp4, Rassf5, Rbm47, Rcsd1, Retreg1, Rftn1, Rgl1, Rgs1, Rin2, Rassf4, Ripk2, Zfp36, S1pr4, Samsn1, Selplg, Sema4d, Serpina1b, Sgk1, Sgms1, Sipa1l2, Skil, Slc37a3,
Slfn1, Slfn2, Smad7, Smox, Snx20, Snx24, Xdh, Spint1, Src, St6galnac2, St8sia4, Stard9, Steap4, Stk17b, Tbc1d4, Tbxas1, Tcf7l2, Tcp11l2, Tfeb, Tgfbr2, Tgm1, Timp2, Tlr2, Tmcc3, Tmem154,
Tmem268, Tmem71, Tnfaip3, Tns4, Tox, Tpd52, Treml6, Trp53i13, Trp53inp1, Trps1, Tsc22d1, Txndc16, Ubash3b, Ugt1a1, Ugt1a7c, Vsir, Wfdc17, Wipi1, Xaf1, Xylt1, Ypel3, Zbp1, Zfand5

Down-regulated or lower (250):
Grb10, Cdk7, Slc28a2b, Fubp3, Pop1, Ccdc120, Fnbp1l, Otos, Mdga1, Nit2, Mtf2, Mis18bp1, Parvb, Rasa2, Katnal2, Ano4, Mettl13, Celsr1, Ptcd3, Sipa1l1, Arhgef28, Nat10, Tacstd2, Urb1, Bace1,
Sema6b, Ppargc1b, Entpd6, Itgb1, Klhl22, Ssx2ip, Tcof1, Cdc23, Rhbdl3, Cenpo, Thumpd2, Extl3, Sepsecs, Kif3c, Sec61a1, Ndufs1, Rnf128, Txndc11, Col18a1, Ppm1f, Aco2, Wee1, Akap12, Ldlrad4, Maged2,
Qtrt2, Hdac9, Col4a2, Gm14410, Smyd5, Phkb, Bltp3a, Or2w4, Zfp322a, Trap1, Arl15, Rasal1, Pafah2, Ints2, Tmem150b, Lin28b, Als2, Gm10601, Slc24a5, Ppic, Fhl2, Zfp111, Tmed1, Uqcrc1, Dyrk4,
Coq9, Cc2d2a, Ddx23, Gp9, B3gnt5, Slc5a6, Hdhd2, Zfp950, Clic6, Kat14, Utp14a, Tmem215, Trip13, Sms-ps, Rnf43, Oxnad1, Wdr75, G6pc3, Bfar, Zfp280c, Tfr2, Mettl16, Gm2163, Rhobtb3, Pdxk,
Hdlbp, Tada2a, Usp6nl, Hif3a, Unc79, Suv39h2, Col11a1, Pes1, Tex10, Poc1a, Angptl7, Slc27a2, Muc13, Ash2l, Snrpa, Agk, Polr1b, Dip2c, Gm5621, Wdr11, Prrg1, Cracr2b, Zmym4, Elfn2, Fbxo16,
Lrpprc, Calml4, Fgd1, Mpo, Armcx3, Shmt2, Uqcc1, Spsb4, Mrpl44, Polg, Gria3, Tmem102, Ak2, Tomm70a, Gca, Abi2, Slc19a1, Zbtb10, Snap47, Slc7a2, Pdia5, Sowahd, Fkbp6, Dock9, Aplf,
Cd151, Gm42776, Msi2, Sdha, Ryr2, Peg10, Slc7a6, Tut1, Tg, Rnase2a, Yars2, Gm13230, Gm4631, Fbn1, Sfmbt2, Prtn3, Ilf3, Lars1, Ttc3, Ndc1, Dnmt3b, Ptk2, Retsat, Ddx11, Mc5r,
Atp1b1, Pcbd1, Tbc1d8b, Usp11, Nfx1, Igfbp4, Antxr1, Stk16, Fastkd5, Ctnnd1, Rimbp3, Adgrl4, Pgap4, Gng12, Frmd4a, Bpi, Emilin1, Gm6750, Top3b, Arhgap19, Nid2, Lrp2, Sgo1, N4bp2, Clec18a,
Gm3883, Vat1, Iars2, Stt3a, Cfap44, Pdlim4, Slco3a1, Klhl23, Adgrf3, Trappc11, Glmn, Dnajc10, Polr3e, Alpk3, Aifm1, Impdh1, Ctsg, Slc45a3, Mtr, Zbed3, Fam228b, Cox20, Zcchc4, Wt1, Actn1,
Xrcc2, Fzd3, Dync2i2, Pspc1, Dld, Lrrc59, Ms4a3, Thnsl2, Orc3, Xk, Pak1, Nkg7, Sco1, Jade3, Wdr12, Kif20b, Nebl, Suclg2, Morf4l2, Glb1l2, Tmem39b, Gm1110, Vcpkmt, Unc5a, Med22

Study: GSE129660
